RAB11FIP5
Homo sapiens, CM4AI KOLF21J CRISPRi Gene Perturbation Atlas, Harmonizome

Up-regulated genes (220):
CHRNA6 NSD1 CYP26A1 RP1 MYLK2 IL12B NFKBID SP100 KRABD1 DRP2 ITGB5 TK1 APOC3 EXT1 GMPR GIPC3 LMX1A UPP2 UTS2R SIRPG ZAR1 EZHIP NXPH3 ACE2 CELF3
ADCY4 ARHGAP35 ASB15 ALG10B KLHL41 NANOGNB NGB MPP4 CRX AEN ADGRF1 ZNF98 TGFB3 BIRC2 ZNF235 TRPV6 FGL2 PHKA2 PTCRA KIF1A ZSWIM2 ADRB1 IER5L TBC1D26 DAG1
CDH5 MSANTD1 WNT2 PORCN PSTPIP1 OSR2 GAD1 RD3 CCR9 KIAA1549 UPK3B DBX2 LAMB3 NOTCH2NLR CFB CD33 GOLGA7B SCN10A ABRA LOC124903372 SOCS3 LRRC66 ALDH1A1 CEACAM8 PAX2
TDRD1 SPEF1 RHOD TMEM74 KCNF1 SPATA9 ABCA9 GPD1 SUSD3 ARMH1 OR9A4 PAPOLB MYO16 ZFTRAF1 IRF5 TSPAN32 GPR12 RTN4RL1 ASGR2 HORMAD2 C1QL1 SACK1A CTF1 CASQ2 RS1
H3C13 PPP1R3D POU2AF1 MS4A5 TDRD10 SGF29 TPPP2 STKLD1 ZDHHC6 BAHCC1 GPR179 MX2 SAMD7 ERVH48-1 NKPD1 NXPE4 ALOX15B B3GNT9 GNB1 ANXA1 MAEL ESR1 CST3 NPAP1 MS4A12
MEIOSIN OR2L2 C19orf67 ANGPTL3 PRR18 SEPTIN2 UCN CACNA2D4 GNAT1 RPS6KA1 ABCB1 UCKL1 ACOT12 GGN MAT2A PRH2 GCM1 CIMAP1D TTC39C DDX53 PPP1R3A HYPK LIX1 SMAD4 MMS22L
SLC46A3 HIC1 NUFIP2 LOC114841035 CCNA1 FCRLB STXBP4 ZBTB8B FDX2 NCMAP TBX6 ANKK1 GSDMC PROX2 ESPNL UBXN2B SYT15 BHLHA9 FBXO15 TPPP3 C6orf118 URI1 GASK1A NR0B1 PTGS1
ETV2 SLC25A26 NCS1 OOSP3 WT1 BCO1 TRIM74 ZMYND15 C3orf22 ACKR1 CRHR1 TNFSF13 C1orf202 OSGIN2 ARX UGT2B4 VEGFD ACVRL1 PTPRU FUT5 IL16 BUD13 RASGRF2 POF1B CENPE
FAM20C TUBA3D SHISA6 NR1I3 OLFML1 RWDD2B SAFB2 XPNPEP2 XPA RTL8C KRT17 CRIP2 ERVV-2 IZUMO3 CASS4 GP1BB ZFP41 ABCA6 ZNF208 CAPNS2
